Organism: Homo sapiens
Source: Harmonizome dataset CM4AI KOLF21J CRISPRi Gene Perturbation Atlas
Set type: gene perturbation
Association: gene-gene perturbation associations by differential expression of gene A following perturbation of gene B
Measurement: gene expression by RNA-seq

Increased expression (392):
COL4A4, BICC1, CREG1, ZBTB45, PTPN6, ZNF684, LIPI, KANSL1L, ZNF713, RSPO2, ALS2CL, VWA5A, SHROOM1, VARS2, NAPRT, TP53I13, MEGF9, ZDHHC15, IL12RB2, C2orf15, ACTR1B, PIP4K2C, ZSCAN5A, FLVCR2, SMG9,
CALHM2, RGS7BP, AJUBA, COG1, ANO8, GK, WHAMM, SPSB3, ZNF878, DGKI, GALNTL6, PRXL2C, NUDT14, PLXNA1, TSPEAR, MMAA, TMEM218, STUM, POLR3GL, DNAI4, CEP120, ST8SIA2, NID1, THAP1, OLFML2B,
GNE, GNPTG, ABCC6, ADAMTS4, SLC16A14, ZNF283, YOD1, BTK, ABCC8, AKR1C2, THAP9, MAGEA4, SPINK6, KREMEN2, ZNF26, WDR88, PROKR2, DBNL, GLS2, ZNF500, DAAM2, GRIN2C, STAM2, CD7, LRRC37A,
NAB2, IGFL4, CD163L1, NDST3, PLK3, ZNF883, SFXN3, RPUSD1, SIRT4, GPR22, PCDH8, FBXO3, VAMP1, SCN5A, ZNF180, COA6, H2BC7, MKX, ASMT, PTGER4, CHGB, DMRTC1B, ATP8B4, DCBLD1, DPPA5,
ECSCR, CDNF, RUNDC3A, ANKEF1, FREM1, FBXW9, FAM131A, EDEM1, CLSTN2, CCDC142, IL17RC, GUCY2D, ELF4, UNC80, ACSL6, TRIM34, ZNF585B, ASPNAT, ZNF225, KCNQ1, GOLGA6L10, PLEKHA2, KIF5A, ZSCAN31, ASB2,
IQGAP3, SYT10, SYT15, CSAG3, TMEM170B, VSIG1, LMTK1, MFSD1, TRPC5, GPR34, ODAD3, CENPVL3, DYNLT5, INSYN1, DRC3, TMSB15C, SLC67A1, HEMK2, STPG4, TMEM121B, SPACA9, CLDN15, ETFDH, CYRIA, WASHC3,
TRMO, PHETA1, BUB1B-PAK6, LOC122539214, AKAP19, C19orf73, IL1RAPL2, RNASE4, TMEM91, CRAT, ZBTB12, PPP1R42, CRLF2, PRRG4, LCMT2, KMT5A, ZNF175, GPR3, DNAJC6, CDK5RAP1, SLC22A10, C1orf216, KLF11, PRKAG1, NCAN,
MEDAG, CD44, GMPR, CDKN2C, GSN, ST3GAL5, C3, MPPED1, ARMC12, GPR139, LENG1, RASAL3, SPARCL1, FPGT, ACP5, OR2A14, STXBP2, CDK3, ZNF575, INAFM2, PLEKHA4, PYROXD1, ME3, PDE2A, JAKMIP1,
RABIF, ZNF540, IL20RA, MEGF10-DT, SLC47A2, SCN11A, CDH18, KDF1, SLC29A4, PROSER3, TNFRSF25, HSD17B8, SNX32, MAGEE1, CAGE1, KRT222, DPRX, DCAF12L1, C8orf58, ALPK1, CCL28, TMEM132A, KCNK5, ZNF133, SOWAHD,
CLIC6, SYPL2, SMAD9, SLC14A1, MAP3K15, EFCAB7, GRK5, KLRB1, PALM, SLC35C1, CCDC180, PDP1, ATP10B, FBN1, CALCOCO1, DCX, DCK, GPR157, ZNF213, SERPINB4, SERPINB3, AOC2, PCDH20, SPIN2A, PLA2G3,
SYT3, EVI2B, GOLGA8A, PEX11G, PDGFC, KCNN1, KCNN3, IP6K3, PAMR1, PVR, TGFB1I1, KLK10, CHRNA9, CCDC106, ZYG11A, ABCB5, MXRA5, PLCL1, UBALD2, RWDD2A, EPHA5, HNMT, ZNF114, PLA2G4B, ZNF829,
MSH4, WFDC10B, KLHL26, GGN, CYP2J2, GLE1, NLRP12, SLC25A28, MT1E, STK32A, MTHFSD, SLITRK5, HIGD1B, FLNC, WNT9A, CD302, ADRA1A, TTC31, CHP2, TGM6, DNAJB9, EVC, IL10RB, PPP1R3D, DGAT2,
VPS37D, USH2A, NOS1, SLC7A7, ZNF214, CFAP57, IL1RAP, IKZF1, PRSS53, SEC22B, TMEM187, AJAP1, PBXIP1, BRPF1, ASGR1, CIART, CYP19A1, ALDH1L2, LPXN, STEAP3, NOXRED1, ACRBP, ARHGEF6, SUN2, NKD1,
C3orf70, RAMP1, ZNF764, CAB39L, AK9, TTPAL, URGCP, ST7, ERGIC2, TRIM39, HMGCL, CTSA, INTS12, IER5, ZNF280B, WDR49, P2RX3, PPIP5K1, THEM4, TOB2, NIPAL1, DNAJC25, KYAT1, PHLPP2, CHST7,
CNN3, TMEM63B, REL, PRR3, MRPL39, RBBP7, RING1, CNIH1, TMEFF1, TBC1D8, DYNC1H1, PXMP2, SLC27A2, FBXO41, YRDC, RTEL1, TMEM18, RPL39L, NPM1, GAB2, A1BG, LAPTM4A, CHRM3, PDS5B, CYC1,
CMC1, AGPAT3, LRRC45, TCEANC2, SRR, DTX3L, ZCCHC18, ITGA9, MOSPD3, TAC4, METTL3, ARMCX3, INPP5F, RABGGTA, APOLTP, POLR3D, SRP54

Decreased expression (284):
PLXNB2, NAA60, ZFP41, ADORA2B, HDDC3, ZCCHC9, ZNF426, DDIAS, HACD1, CAPRIN2, SLC1A4, RBM43, PKNOX2, FADS3, ZNF674, JAK2, XAB2, TLCD2, PDPK1, RTN4RL2, SNAPC2, HGH1, CCDC9, FICD, TAF13,
ZNF440, CUEDC1, TM9SF1, CD74, ETNK2, ASB6, ULK2, SLC41A1, DECR1, NECAB1, HEG1, PCDH15, ESPL1, CEP41, VEGFA, SHISAL2B, ARHGAP6, PCDHGA10, U2AF1L4, BOK, IQANK1, DUSP14, KRABD4, IFT88, LAMC3,
DPYSL5, MYO1H, DGKA, COLGALT2, GPAT3, PPP1R3B, RMDN2, GRIP2, LRP4, SCYL3, B3GALT6, ZNF516, ANKRD13A, ZNF469, ASB1, SPATA18, FN3KRP, E2F8, PRCC, CENPA, TMEM259, STK39, TMEM63A, LEO1, FBXO45,
ZMYM1, AMD1, ELAC2, SERPINB9, KLF6, CCHCR1, SLC16A9, APH1B, RANBP6, EYS, PASK, FANCF, MCM2, ISYNA1, INPPL1, DGKD, TRIM62, SUCLG1, MAP3K14, KIFC1, MEN1, ABRAXAS2, NIBAN2, GDF11, PBX2,
BRMS1L, PLXDC2, TTLL12, RNF212, ADGRL1, PSMG2, PFDN4, SUMF2, SRP68, GCFC2, FBXO7, PIK3R4, PROM1, SORD, JPH4, SLC39A11, MALSU1, ZNF207, SLC9D1, CAMTA1, DHCR24, B4GALT2, MACROD2, ACVR1B, RPS28,
SLC75A1, FBXO2, ATP6V0A1, TSLIG1, ZNF709, DHX37, MAP3K13, SPTLC2, HMCN2, EPG5, CDH3, MAPK1, TRIO, LDB2, FKBP10, SSU72, TMEM245, FADS2, ATF2, WFDC2, TSHZ2, REXO4, ASXL1, ADARB1, APLP2,
HSD11B2, RACGAP1, CLEC11A, TELO2, DEPDC4, PRDM14, STRN3, CLK1, MEMO1, DAPK2, GRIK4, MRPS33, TOMM7, INSYN2A, MYG1, SLC12A6, POC1B-DUSP6, MED10, ZBTB39, ZNF264, SLC19A2, CYBRD1, MGST2, RPP14, ACADVL,
SHKBP1, DLL3, SERPINB1, SLC35E1, SARNP, PACS1, MRPL1, PFKM, TXNRD1, SCPEP1, ZNF136, STPG2, GEMIN4, MARCHF2, ACADSB, DHX16, MED16, ADAMTS3, KIFBP, SMPDL3B, TUBA1A, GSDME, SPNS1, MEX3A, STARD3,
GASK1A, TMEM185A, MBOAT1, ATP6V1F, AGPAT2, EPB41L3, CGAS, BAK1, H2AC14, RILPL2, SLC41A3, CNIH2, NTM, COL9A1, RAB38, FGF1, XKR6, GPRIN2, CHST6, MRAP2, RADIL, GATC, ZFYVE28, TGFB1, PGBD1,
ZNF154, SREBF1, E2F6, TPRN, ZNF594, ZNF354C, RNF150, NUDT4, GSTM4, TCF19, P4HTM, CHD4, TMSB10, VCPKMT, LPAR1, SCHIP1, KDM3A, GPR156, WIPI1, PPARA, RPS19BP1, ZNF740, CACNA1H, FAAP24, MTUS2,
ZSCAN30, DHRS7, IMPDH1, PHLDA3, SHROOM4, FIGNL2, NUDT11, DTNBP1, PHOSPHO2-KLHL23, ESRP2, GSDMD, MCEE, EDC4, LRP11, SCO2, MSRB3, BGLAP, TVP23A, CSKMT, ACSL4, B4GAT1, JADE2, NT5M, ABCC10, CD47,
SPP1, FGFR4, RABGEF1, KLF8, CDC25C, FRAS1, RBFOX1, EMC3, BSG

Set: CDC27
cell division cycle 27. The protein encoded by this gene shares strong similarity with Saccharomyces cerevisiae protein Cdc27, and the gene product of Schizosaccharomyces pombe nuc 2. This protein is a component of the anaphase-promoting complex (APC), which is composed of eight protein subunits and is highly conserved in eukaryotic cells. This complex catalyzes the formation of cyclin B-ubiquitin conjugate, which is responsible for the ubiquitin-mediated proteolysis of B-type cyclins. The protein encoded by this gene and three other members of the APC complex contain tetratricopeptide (TPR) repeats, which are important for protein-protein interactions. This protein was shown to interact with mitotic checkpoint proteins including Mad2, p55CDC and BUBR1, and it may thus be involved in controlling the timing of mitosis. Alternative splicing of this gene results in multiple transcript variants. Related pseudogenes have been identified on chromosomes 2, 22 and Y. [provided by RefSeq, May 2014] (NCBI Entrez Gene Database, 996)
